Gene set: GRIN2C
Species: Homo sapiens
Database: Harmonizome dataset LINCS L1000 CMAP CRISPR Knockout Consensus Signatures
Description: glutamate receptor, ionotropic, N-methyl D-aspartate 2C. This gene encodes a subunit of the N-methyl-D-aspartate (NMDA) receptor, which is a subtype of ionotropic glutamate receptor. NMDA receptors are found in the central nervous system, are permeable to cations and have an important role in physiological processes such as learning, memory, and synaptic development. The receptor is a tetramer of different subunits (typically heterodimer of subunit 1 with one or more of subunits 2A-D), forming a channel that is permeable to calcium, potassium, and sodium, and whose properties are determined by subunit composition. Alterations in the subunit composition of the receptor are associated with pathophysiological conditions such as Parkinson's disease, Alzheimer's disease, depression, and schizophrenia. Alternative splicing results in multiple transcript variants. [provided by RefSeq, Jun 2013] (NCBI Entrez Gene Database, 2905)
Link: https://ncbi.nlm.nih.gov/gene/2905
Set type: gene perturbation
Association: gene-gene associations by differential expression of gene A following perturbation of gene B
Measurement: gene expression by L1000 assay

Increased expression (250):
S100A8, RB1, TPM2, S100A9, FIS1, PALLD, BHLHE41, CEACAM6, STEAP1, CAMK2N1, IGFBP5, TFF1, MME, AFF1, SLC5A6, ABCG2, LXN, S100A7, RCBTB2, SPRR3, BLNK, DNAJB9, ZFP36L2, XPO7, RAB25,
RARRES1, DEPP1, SH3YL1, HILPDA, ISG20, VLDLR, C14orf132, ALOX5AP, GPRC5A, KLK10, ASAP2, KCTD12, COG7, EFEMP1, CRYBG1, GREB1, OLFML3, SPARCL1, S100A10, CDH1, ALDH5A1, ADA, GPD1L, BCL11A, CHMP4A,
ESRP1, CAPG, DNTT, SLC2A5, LAMP3, AREG, SERPINB8, RBM47, NELL1, MMP12, VAMP8, PAGE4, PDE8B, CD200, SMARCA2, ATP2B4, MEIS1, RHCG, LDB2, SINHCAF, DHRS3, SLC16A1, TFAP2C, H2AC6, CTSH,
KLK6, CNOT4, RGCC, RUBCNL, PHF11, PBX1, LPAR6, GULP1, HERC5, YBX3, LARP6, F13A1, ANXA2, CDK14, EYA2, PODXL, GRB7, TIMM9, STON1, CEACAM5, YPEL5, MSMO1, MTUS1, TGM2, EPCAM,
DAAM1, SELE, DIPK1A, DOK5, MNDA, CEP68, MYBL2, SERPINB9, STOM, PLEK2, RFC3, IL1RN, KLK11, MYB, NUDT11, IGFBP6, SEMA3C, SLC15A2, PRKAR2B, PITX1, CMAHP, SERPINF1, PAK1, TCEA1, TJP2,
RGS4, GFPT2, JAK2, PTPRO, LIPT1, GPR183, CYP1B1, LRIG1, MATN2, CD9, EFHD1, SAT1, PITX3, PNMA8A, PDIA6, INSR, XBP1, RGS10, SUCLA2, PSAP, TSC22D1, PROM1, AKAP11, FCER1G, BMP7,
RNASE6, UBFD1, CETN2, PLPP3, TXNDC9, MGP, PPP3CB, CTSB, RLN1, ALDH1A3, PBX3, CDH3, HSPH1, TENT5C, PLN, RANBP9, UBE3B, SERINC5, TADA2A, RCBTB1, LTA4H, CANX, GPRASP1, CA4, LTBP1,
COX7A1, AZIN1, PLCB1, TRPS1, CAST, FBXO28, CRABP1, MID1IP1, TSPAN7, MXI1, NANOG, TCAF1, GDI2, GOLGA5, CSRP2, ARFGEF1, KLK13, DPYD, PI3, ADGRL2, PDGFA, MS4A6A, TNS1, SLC1A5, MPP1,
PDE4B, LY86, TNFAIP3, CFDP1, KCTD3, ASS1, FLT3, BICD1, EMX2, CHST15, PLOD2, UPF2, TRIM22, PRDX3, HSPA6, TLR7, CSDE1, CSTA, ARHGEF3, AKT3, FYCO1, BIK, HMGA1, MS4A4A, CD177,
SET, UBE2A, CLIC3, IDH3A, FNBP1L, SARS1, ARMCX1, ZNF331, HTR2B, USP10, ACOT9, EEF1AKMT3, DHRS9, IGF2BP2, SLC4A1, NOTCH3, LILRB4, MBOAT7, TFRC, CD93, MKI67, HCK, TNFAIP8, PPDPF, SORBS1

Decreased expression (248):
MAGEA3, TLCD3A, COL3A1, DHRS2, TUBA4A, STK10, ID1, MGLL, HS2ST1, MAP7, BEX3, ELN, EXT1, PIP, HMGCS2, YWHAB, ID2, GSTA1, PRDX2, AZGP1, CHP1, SLC38A1, BGN, HMG20B, MAEA,
ITK, CYFIP2, KRT17, MET, UGT2B28, MFAP2, TPSAB1, AQP3, FST, FABP1, ZNF91, VNN1, CADM1, GAREM1, MICAL2, GNA11, SGK1, MAGEA12, CAMKK2, ABHD17A, SERPINA6, CXCL14, ARG1, ZBTB16, SLC25A13,
BLTP2, GGH, S100A4, STUB1, FGFR3, DNAJA3, SERPINE2, CCN3, MCTP2, RTL8C, AKR1C1, SLC27A2, PXDC1, ADARB1, ADSL, SLIT2, PXDN, IKBKE, MT1E, ATP5ME, C4BPA, SPATA20, SDF4, GNAO1, NSMF,
AKR1C2, AURKAIP1, CDCA4, BTBD3, GPC3, SERPINA7, VPS37B, LSM5, NPTX2, TNC, TRIB3, MCOLN1, CDK5R1, ARHGEF40, TBL1X, BRD2, QPCT, ATP8B1, PIN1, SLC2A6, CPS1, HAL, CTDSPL, ITGA6, CLDN1,
LEF1, MARCKS, KRT10, GPR171, PPIF, CP, TMEM259, ANKRD10, SMPD1, TAGLN, CYTL1, AMH, SYNGR2, SKIC2, MMP2, FEZ1, RIN3, MYO6, ASPN, DLX2, PEG10, C4BPB, PIEZO2, PID1, C1RL,
REC8, PLEKHM1, IRX5, GOLGA8A, ATP5F1E, GUSB, ZMYND8, PCGF3, SNAP25, RHOBTB3, COL6A2, CRP, COX8A, CCNA2, SIRT3, HLA-DPA1, S100A2, AGT, ALDH1A1, COL1A2, APOB, HMGN3, NECTIN3, SNAI2, ITM2A,
C11orf24, DUSP1, ZNF160, ACTN4, SCGN, PSMD2, LOC283683, PON3, NAP1L4, NEFM, FSTL1, LAPTM4B, AHSG, SH3BGRL, RIC8A, FADS3, RXRA, KIF5B, APOA1, LPCAT3, PRR11, PDLIM2, SPRY1, C9, COL2A1,
ARL6IP4, SSX1, KRT1, CPB1, ITPR3, GLTP, APBA2, RELN, MAN2A1, SRPRA, RGS13, SLC29A1, PPT1, PAWR, PGRMC2, TENT5A, ADRM1, RUNX3, EMID1, HIP1R, ITGBL1, CASP2, SLC75A1, TRIM44, NINJ2,
POLR2L, IGFBP1, SPINK1, ABCA2, TPI1, TMEM45A, TTR, PTBP1, RTN2, FBXW12, TOB1, MED28, HAUS2, RBM3, SMAD7, PRKCZ, EXOC7, SAC3D1, NELFB, SYNE1, MAGEA1, EMC7, ZBTB20, DRAP1, PKM,
DGUOK, PCBP4, CASP10, UGT2A3, HSD17B2, AFP, PMM2, NRIP3, TMEM204, IL32, MFAP3L, ABHD3, SNX10, YTHDF1, PPM1F, METRN, MXD4, TSPO, TMEM165, PDZD8, LGALS1, COMP, HERC2
